Set: LPHN2 knockdown 96h MCF7
Species: Homo sapiens
Database: Enrichr library L1000 Kinase and GPCR Perturbations
Set type: genes differentially expressed after knockdown, knockout, mutation or overexpression of the named gene
Resource: https://clue.io/

Up-regulated or higher (300):
AAK1, ACAP1, ADAM19, ADAM3A, ADAM7, ADGRG3, AGRP, AKAP10, ANAPC2, ANGEL1, ANKRD1, ANKRD55, ANP32A-IT1, APAF1, APEH, ARF5, ARHGAP6, ATF7IP, ATG2B, ATP2B3, ATP5PF, ATP8A1, ATRX, ATXN2, ATXN3,
BAALC, BABAM2, BCL2L2, BCO1, BEGAIN, BEST1, BHLHE41, BTK, C5AR2, CADM4, CAMK2B, CC2D1A, CCDC144A, CCDC177, CCDC40, CCDC7, CCDC71, CCNJL, CCR3, CCT8L2, CDC14A, CDC16, CDKL3, CFLAR, CHERP,
CHP2, CHRNB4, CLCN2, CLEC4A, CLN5, CMTR1, CNMD, CNN1, COL19A1, CUEDC2, CYRIB, CYSLTR1, CYSLTR2, DACH1, DALRD3, DDX24, DET1, DGLUCY, DHX29, DHX38, DKFZP434C153, DNAAF1, DPEP2, EIF2AK2, EIF3M,
ENTPD7, EPHA5, EPM2A, ERAP2, ERP44, EXOC7, EZR, FAIM, FAM106A, FAM193A, FAM204A, FASN, FCAR, FCGR1A, FEZ2, FLCN, FLJ11292, FOXD2, FRZB, FSHB, GABPB1-IT1, GALNS, GAPVD1, GGA3, GH2,
GLP2R, GM2A, GOLGA6A, GP6, GPR45, GRIK5, GRK4, GRP, H3C6, HCAR3, HEPH, HERC2, HERC6, HR44, HSP90B1, HSPA5, HTN1, ICAM3, IFNA16, IFNA6, IFT27, IFT54, IGF1R, IL16, IL7,
INPP5B, INSL3, IQSEC3, KATNB1, KCND3, KDELR3, KHDC4, KIF13A, KLHL29, KLHL35, KRT19P2, KRT4, KRTAP2-4, LAMTOR3, LAPTM4A, LCT, LGI2, LINC01587, LLPH, LOC100288594, LOC100499177, LOC284244, LOC729164, LSAMP, LSP1,
MAB21L1, MAGI1, MAP1LC3B, MAU2, MBOAT7, MBTPS2, MCF2L, MGAT3, MICU1, MINDY2, MMP8, MS4A4A, MTCL2, MTRF1L, MYCNOS, MYL12A, MYO1F, NACA4P, NBEAL2, NBN, NCF4, NOL9, NOP14, NOP14-AS1, NOX3,
NPR3, NPY2R, NPY4R, NRIP2, NRXN3, OAS3, OGA, OGT, OR2J2, PCDHA2, PCDHA9, PCDHB17P, PCDHGB6, PCNX2, PDAP1, PDCD11, PDCD6, PDE6C, PDE7B, PDIA2, PHC3, PHEX, PHKA2, PI4KA, PLCB2,
PMFBP1, POGZ, POPDC2, POU3F3, PPBPP2, PPIP5K1, PPP2R3C, PRKAA2, PRMT5, PRPF31, PRR14L, PSG2, PSMA4, PSME3IP1, PTTG2, PUM1, R3HCC1L, RAD52, RBFOX1, RC3H2, RER1, RING1, RNASEL, RPGR, RPL35,
RRBP1, RYR2, SACK1E, SCGN, SH3GL2, SKAP2, SKIC8, SLC25A3, SLC25A5, SLC35E1, SLC4A10, SLC7A4, SLCO1C1, SMIM2, SMO, SMPD2, SMYD2, SORBS1, SPAM1, SPATA20, SPATA6L, SPOP, SS18, SSX5, ST8SIA1,
STOML1, SV2B, TAS2R1, TAS2R14, TAS2R3, TAT, TBC1D2B, TCTN1, TDG, TEP1, TESK2, TEX12, TGFB3, TIPARP, TLR8, TMEM161A, TMEM8B, TMOD2, TMPRSS15, TNFAIP6, TNNT2, TRIM52, TRMT2B, TRMT9B, TRPM3,
TSGA10, TSPAN9, TTPAL, UBE2G2, UGGT2, UPK1A, USO1, USP34, VAPB, VN1R1, WASF3, WSCD2, YWHAZ, ZCWPW1, ZFAND6, ZFHX2, ZMAT5, ZNF205-AS1, ZNF207, ZNF287, ZNF355P, ZNF639, ZNF84, ZNHIT6, ZZEF1

Down-regulated or lower (300):
AASS ABCD1 ABI2 ACTN1 ADAM20 ADAM23 AGO2 ALG5 AMELY AMHR2 ANP32CP APC APOBEC3C ARAP3 ARPP19 ARR3 ASF1B ATF7 ATMIN ATP8B2 ATXN8OS AURKC BACE1 BUB1 C11orf68
C1orf159 C8A CABP2 CACTIN CAMK4 CAMKV CAPZB CCDC85B CCDC87 CCKAR CCL16 CCN1 CCSER2 CD9 CDC45 CDC6 CDCA8 CDKL5 CDR2L CDT1 CDX4 CEMP1 CENPM CEP97 CLDN14
CLDN9 CLSTN1 CLUL1 CMPK1 COA7 COPE CORO7 CRCP CRYBB2 CST8 CT55 CTRB2 CYP2A13 CYTH2 DEGS1 DENND4B DHX34 DLEU1 DOCK10 DOHH DPF1 DSCC1 DUSP13B E2F1 EDEM3
EEF1AKMT2 EFCAB14 EIF3K ELK3 EMSY EPHB4 ERCC6L FAH FAM120C FAM174C FANCA FASTKD4 FEN1 FEV FGF6 FH FOXN1 FRG1 FSCN3 GAN GATA2 GCA GCHFR GIPR GJB4
GLRX5 GMEB1 GNPAT GP2 GPR143 GPR171 GTF2E1 GTSE1 H1-1 H2AZ2 H2BC13 H4C1 H4C5 HACD1 HAX1 HDAC4 HES2 HJURP HNRNPUL2 HOXC8 HS6ST1 HSF2BP HTR2C IARS2 ICAM1
IGFALS ING3 INPP1 IPO9 IRF5 ITGB5 KANK1 KCNQ4 KDM4A KHSRP KIAA0586 KIF21B KIF22 KIF23 KIF5C KLHL21 KRT38 KRT9 LARP4 LEF1 LEMD3 LIMK1 LOC100129250 LOC100505870 LOC441601
LRP8 LRRC75B LSG1 MAMLD1 MAP3K10 MAPK1IP1L MARS1 MBL1P MCM4 MEPE MMP1 MPP1 MRGBP MRPL49 MRPS16 MRPS22 MTHFD1 MTSS2 MUC3A MUC6 MYT1L N4BP2L1 NACA2 NDUFA5 NFE2L1
NKX2-8 NPDC1 NUDT15 OPLAH OR1F2P OR3A2 OTOF PALB2 PAQR4 PBXIP1 PCDHA10 PCDHB12 PCSK1 PDE11A PHLDB1 PKD2L1 PLK1 POLQ POLR2D POLR2E POLR3K PPAN PPIL2 PPP1R3D PRM1
PROC PROP1 PRRG3 PSPN PUS7 PVR PYY2 RAD51D RAD54L RALB RANBP9 RAX RBMX2 RDH16 RDH8 RELA RFC5 RIT2 RNASEH2B RNF10 RORA RPF1 RPL11 RPL29 RPL3
RPS29 RPS3 RSRC2 RWDD3 SAP30 SARDH SBNO2 SCN2B SCPEP1 SCT SCUBE3 SDHAF3 SIGIRR SLC10A3 SLC1A6 SLC45A2 SLC68A1 SOAT1 SORBS3 SPAG5 SREBF2 SSR1 SSX3 STAMBPL1 STRA6
SUMO3 SYF2 TACO1 TACR2 TADA2A TEDC2 TEFM TFB1M TG TGIF1 TGM5 TIA1 TIMELESS TIMM13 TLX2 TMEM38B TMX4 TNR TOR1A TRBV10-2 TRIM17 TRMT112 TSN TSNAX TSR3
TTC22 UCP3 URB2 UROD USP4 USP49 USPL1 UTP25 VAX2 WDHD1 WDR4 WDR55 ZBTB11 ZFP36L1 ZFP64 ZNF132 ZNF215 ZNF221 ZNF276 ZNF408 ZNF688 ZNF764 ZNF813 ZNHIT2 ZWINT
